Organism: Homo sapiens
Source: Enrichr library Gene Perturbations from GEO
Set type: genes differentially expressed after knockdown, knockout, mutation or overexpression of the named gene
Resource: http://www.ncbi.nlm.nih.gov/geo/

Up-regulated or higher (284):
ABLIM3, ADGRG6, ADM, AGA, AGR2, AHCTF1, AHR, AJUBA, AKAP12, AMIGO2, ANGPT2, ANKEF1, ANKRD1, ANKRD33B, ANKRD36B, ANXA3, AOC2, AOPEP, AOX1, APCDD1L, AREG, ARHGAP17, ARRDC3, ATP10D, ATP8B1,
ATXN7L3B, AXL, BASP1, BEX4, BEX5, C14orf132, C1orf52, CADPS2, CAP2, CASP7, CCDC68, CCN1, CCN2, CDH2, CDKN2AIP, CFAP263, CHAF1B, CHST15, CHSY3, CLDN1, CLU, CNIH3, CNN3, COMMD3, CRISPLD1,
CRYBG1, CYB5R2, CYFIP2, CYP2J2, DCBLD2, DDX60, DHCR24, DHRS2, DIPK1A, DONSON, DRAM2, DTX3L, DYNLL2, E2F8, EDN1, EGFLAM, EMB, EMC3-AS1, EP300-AS1, EPHB6, EXO1, F2R, F2RL1, FAM85A, FBN2,
FBXL7, FBXO16, FBXO32, FENDRR, FH, FIGN, FLJ32255, FN1, GABRA5, GADD45B, GBP3, GCA, GDE1, GHR, GNAI1, GPAT3, GPR158, GPR19, GPRASP2, GPX8, GRAMD2B, GUCY1B1, GUSBP15, H2BC8, H4C3,
HLA-A, HLA-B, HLA-C, HMGCS1, HMGN3, HMGN5, HNRNPU, HOXB2, HSF2BP, HSPA1B, HSPA2, IFI35, IFI6, IMPA2, INA, IRF1, IRS2, ISOC1, JPH1, KCNQ5, KHDC1, KIF18A, KRT10-AS1, KRTAP2-3, L1CAM,
LASP1, LCN1, LGALS3BP, LIMA1, LINC00623, LINC02915, LOC100129361, LOC100287221, LOC100505730, LOC100506076, LOC100996579, LOC284336, LOC346887, LOC728819, LOC730101, LURAP1L, LYRM4, MAGEA11, MAGEA9B, MAGEB2, MAGED1, MAGEH1, MAN1A1, MAP3K21, MAP3K7CL,
MARCKS, MB21D2, MEG8, MME, MN1, MND1, MRPS6, MT-ND6, NAP1L2, NAP1L3, NBR2, NES, NIPSNAP1, NMI, NOG, NPTX2, NRP1, NUAK1, NUDT6, OR2W3, ORC1, OTUB2, OVOS2P, P3H1, PALLD,
PAM, PCDHB5, PCDHB6, PCYOX1L, PDGFC, PDGFRL, PEG10, PIMREG, PITPNA-AS1, PKIB, PLAT, PMAIP1, PMEPA1, PNMA2, POU2F2, PPP3CA, PRAG1, PRKAA2, PRR5-ARHGAP8, PRTFDC1, PSMB8, PSMB9, PSME1, PSME2, PTPRK,
PTTG1IP, PXDN, RAD51C, RASGRF2, RASSF2, RFLNB, RGCC, RND3, S100A4, SALL1, SCG2, SGCE, SH3RF2, SIK1, SKP2, SLC14A1, SLC18B1, SLC25A12, SLC25A23, SLC27A6, SLC7A11, SLC9A7, SOD1, SORL1, SPARC,
SPATC1L, SPMIP4, SSB, ST6GALNAC3, STC2, STK26, STK32B, STXBP6, SUPT3H, SVIL, SYT17, SYTL5, TAF7, TAP1, TBC1D8, TCEAL8, TFPI, THBS1, TIGD1, TIPARP, TJP1, TK1, TM4SF18, TMEM200A, TMEM45A,
TMEM47, TMSB15A, TMSB4X, TNFRSF10D, TNFRSF21, TP53, TRAM2, TRAPPC6A, TRIM21, TRIM56, TSPAN13, TSPAN5, TST, TTC3, TUFT1, TWIST1, UBE2E3, UBE2L6, UGT8, UHRF1, USP18, VCX2, VTA1, WDR72, WLS,
XK, ZDHHC11, ZIK1, ZNF222, ZNF283, ZNF404, ZNF595, ZNF629, ZNF711

Down-regulated or lower (316):
GEM, CD70, LAMB1, SFR1, BCL2A1, STING1, DNAAF3, HAS3, BEX1, NEFL, S100A16, CLDN14, JAG1, FRAT2, SERPINE1, GREM1, ZIC2, FHOD3, DGAT2, RRAGD, SLC35G2, HES4, TXNIP, OCIAD2, EGR4,
SDC1, CARD8, HEY1, IL1B, CHRNA9, RAP2B, ARRDC4, ABCA1, ALDH2, WWC3, UCA1, COPS6, EZH2, TMX4, TOX2, CLMP, BNC1, CAPG, ECSCR, COL6A3, CHST2, AJAP1, PGBD5, PKIG, BORCS7,
SASH1, PALM2AKAP2, MAML2, PDIK1L, GRB10, CXCL1, CXCL3, TRIB3, TRPM2, PDE2A, TRIML2, EPB41L3, HEG1, ARG2, KIF21B, NFKBIA, PROSER2, CD302, AP1S1, FOXP1, PTPN20, WTIP, MATK, P2RX5, S100A13,
FRAT1, FIS1, METRNL, RAB31, SYNE3, VCY, ADTRP, SSH3, PLXND1, SSBP3, DNER, CRIP1, TMCC3, C19orf33, FBLIM1, APPL1, VAT1L, FGF1, DLEU2, PSAP, MTSS1, FRMD3, CEBPB, PARPBP, SCG5,
THBD, CORO1B, SUDS3, MFAP2, GPR160, MYD88, SGK1, CKMT1A, FKBP11, ZNHIT1, FBXO6, DYSF, GALNT6, ZNF407-AS1, MIR100HG, HBEGF, ZNF185, POGLUT3, ABCA17P, KBTBD11, LPXN, GSDME, AFF3, LTBP1, DSP,
SLC2A3, TTTY15, NAGS, CYBRD1, PRSS1, SERPINB2, ZNF114, MYO10, FOXQ1, DBNDD2, CXCL2, STRIP2, ADORA2A, NRIP3, SOX7, SPP1, CD99, PAQR5, NRBP2, NEK3, IL1A, CDA, LOC100133660, FAM224B, HKDC1,
ITGA2, OTUD6B, NHSL1, DNAJC15, ITPRIP, SH2B3, GADD45A, PEAR1, SENCR, GRAMD1B, SLC10A4, XDH, PLEK2, CD274, NGF, SERPINB5, ARNT2, TRIM47, TTC32, DUSP6, SULF2, SPAG1, NPAS2, ERFE, PRR34-AS1,
FCRLB, CLDN5, MLKL, PROCR, PGF, PODXL, CDC42EP1, GPRC5A, UPP1, TNFRSF19, LINC01003, SAT1, MALL, SH3KBP1, MIPEP, BHLHE40, HSD11B1, ID3, NRP2, TNFSF9, LY6K, ITGB3, PAPPA, GCOM1, STK17A,
RPP25, MLPH, CD68, SLC2A14, ARPC1B, GALNT12, ISG20, CTDP1, MDK, TNFAIP3, TBC1D2, FERMT1, PCOLCE2, COL17A1, CCRL2, DDX3Y, GSTO1, SLC46A3, DENND1A, PICSAR, LOX, FOXF2, ABTB3, SLC35B4, HMGCL,
C1orf216, TGFA, DMKN, B3GALNT1, MOB3B, TSPAN31, CARD8-AS1, INHBA, IL6, FAM95A, ZNF850, LOC100130987, PLEKHF2, RNF123, ITGA5, RAB3B, KHDRBS3, TFAP2C, HMOX1, H1-0, ALG9, TRABD2A, PCOTH, KRT15, CMTM7,
KIF3C, LAMC2, NRCAM, OR5I1, ZSWIM6, SMOC1, TP53INP2, LOC100505880, G0S2, PTGFRN, IL36R, DPY19L4, RPS4Y1, MMP1, TIE1, GCLM, MIR646HG, C3orf52, SQOR, CEMIP, SLC68A1, SUN3, ODC1, SH2D2A, NTM,
B3GNT5, DMXL1, G6PC3, PRSS3, FLI1, VLDLR, NR1D2, PPARG, GALNT4, SLK, KBTBD6, OPLAH, CPT1A, HOXA10, LBX2-AS1, KLF4, SMAD9, RNF182, MAP7D2, CTSB, TRIM7, THEM6, NFKBIZ, LTBP2, MYO6,
NBL1, SH3BGRL3, RHOF, USP9Y, CORO2B, PBDC1, ST3GAL1, KDSR, EGR1, MAD1L1, CHGB, TSHZ1, SRGN, PAEP, FBXL15, COXFA4L3

Gene list: CLDN1 OE human GSE10309 sample 58
Study: GSE10309
